# CASP2 KD human GSE61388 sample 2841

Organism: Homo sapiens
Source: Enrichr library Gene Perturbations from GEO
Set type: genes differentially expressed after knockdown, knockout, mutation or overexpression of the named gene
Resource: http://www.ncbi.nlm.nih.gov/geo/

Up-regulated or higher (299):
AHR, PCDHA1, ARRDC3, OR10A2, P2RY6, SLC4A4, LINC00268, UCN2, ANKRD20A11P, ADAM19, YOD1, RNF122, FIGN, ATXN1, CLIP3, ZNF516, LRRC17, TET2, DEPP1, SPANXN2, ACER2, ELF5, GP9, PRSS23, HILPDA,
FABP3, INHBE, UTS2, LINC00654, ICAM1, LOC100034248, PFKFB4, MAGEB6, CXADR, CCNG2, SNX32, AMELX, NFE2, KCTD4, SKIC2, RPL34-DT, LINC01165, MRGPRF, KIF3B, IPMK, OR52M1, DKFZP434E1119, PLAC9, MFAP4, LINC02877,
SNORD60, FLJ35816, SEC24A, OR1D5, CSN1S1, KPNA5, C11orf87, SNORD116-2, SPRR2E, CLEC18A, LOC102724862, FOXN3, TAAR5, TGFBR1, FLJ38773, TENM2, ADGRD2, LIN28B, COL1A1, CHI3L1, TAFA1, BDKRB2, VTRNA1-3, LOC653080, LOC100287934,
LINC00917, UGT2B17, PIK3R3, CFC1B, MIR105-2, GSTA2, OR6W1P, MAP2, OR2F1, FGF7P3, SNORD5, CA9, KCNK2, LHFPL7, SAT1, IGFBP1, SATB2-AS1, NCF2, CASTOR2, DGKK, FBXO32, TENT5C, ZNF536, PCDHA11, RNU5A-1,
CYP51A1, LRFN4, PLPP1, IL1A, KRTAP1-1, PRAMEF2, SEPTIN14P20, XCL1, PCDHB13, NBPF8, SNORD36B, LOC157740, CCDC43, OR52N5, STC2, PDGFRB, EIF4EBP2, SMIM10L2A, CXCL8, PCDHB18P, TGFA, TPTE2, LOC100128816, USP49, SCML2,
LINC00242, MEST, KLF15, DDR1, MAPK10, SINHCAF, CDS1, AKR1C2, PPP1R3B, GOT1L1, RRAGA, GAFA2, CCL2, ENTPD7, ARHGAP29, NMB, DIRC1, IFNL2, LOC728819, WDTC1, SSTR5-AS1, DYRK1B, PPIL2, GABARAPL1, KCNE4,
POLR1HASP, CACNG2, CIMAP1A, OR6B2, LSR, F3, PCDHB11, AADACL3, RNF5, PGM2L1, MSC, GTF2IRD2B, TMEM45A, GPR32, TRAPPC6B, SNORD68, LIPG, ZNF780B, MUC21, CYP1B1, TSPYL1, ANKRD30BL, SNORD63, VCX3B, DCAF12L1,
CD248, FLJ32742, ATOH8, STON2, OR5AK2, ATXN7L3B, SMAD6, OR8G1, HIPK3, IL31, RFTN2, FLJ41327, CALB2, SH2D7, SPDYE5, KRTAP9-1, TNFRSF9, MMP8, ANGPTL4, OR2W5, KRTAP5-4, KRTAP4-7, SLC4A7, TRIM61, GGCT,
MIR520B, PRDM14, POM121L2, CCL20, LIPA, DIPK2A, DTWD2, COL5A2, NKIRAS2, C7orf57, KLF5, JAZF1, PCDHB10, OR1F2P, MIR137, KRTAP10-2, GDF9, SNORD116-22, SERHL2, APOBEC2, PCOTH, PRDM1, PBDC1, LOC731157, DDAH2,
PCBP3, DRC11, EPM2A, TMEM191A, FLJ38379, SGCZ, EGF, RNU4-2, ZNF460, NTN4, TRGV7, IGFBP3, SGK3, CCDC28B, LOC100129112, TNRC6B, CDK11B, CPA4, TCAF2, TDG, FLJ25715, NUAK2, CGB5, C1S, SAMD9,
KLKP1, RNF144B, CRYAB, MIR106B, ZSCAN5B, CDK6, DAND5, SNX33, DEFB105A, SNORD115-43, FCGBP, CACNA2D1, TLCD4, UHMK1, FHIP2A, CXCL2, PCDHA5, FLJ46363, FAM153B, KCTD16, ANKRD37, CIB4, SULT1A2, PNRC1, PCDHB14,
AKR1C3, SIDT1, OR10G2, LMNTD2, PANK3, SARM1, ETFBKMT, CD24, OR5M10, IVL, SPANXN3, LIPN, LOX, FAM90A1, DICER1, LCE2D, NAP1L3, GDF5-AS1, BTD, TMTC3, ZNF208, DDIT4, PPP1R3C, MXI1

Down-regulated or lower (301):
AASS, ACOX2, ACP5, ACP7, ACYP1, ALPP, ANAPC1P1, ANKRD18DP, ANP32A, ANP32AP1, ANP32CP, AP3M2, APCS, ARHGDIB, ARRDC1-AS1, ARSA, ASPHD1, ATP6V0A2, ATPSCKMT, BAHD1, BBS5, BDP1, BEX2, BLOC1S2, BNC1,
BZW2, C10orf55, C1GALT1C1, C1QTNF9B, C5, CALML6, CAMLG, CANT1, CASP2, CCDC149, CCDC51, CCDC97, CD22, CD274, CDC42BPB, CDK5RAP1, CENPBD1P, CENPL, CFAP144P1, CFB, CHIT1, CKS1B, CLBA1, CLIC2, CLVS2,
CLYBL, CNIH3, CRELD2, CRLF2, CST1, DAXX, DCLRE1C, DCXR, DENND6A, DHODH, DHRS1, DLG5, DLGAP1-AS1, DNPH1, DPM2, DPY19L2, DUS1L, DUSP6, E2F2, ELAC1, ELOVL5, EME1, ERVMER34-1, EZH2, FAM161A,
FAM222A-AS1, FAM95B1, FANCD2OS, FANK1, FBXO8, FEM1A, FGF1, FLACC1, FLJ37201, FLJ38894, FLJ44477, FLJ44896, FTSJ3, FUT3, FYCO1, GALNT12, GALNT9, GCNT4, GDF15, GEMIN8, GINS1, GLB1L, GLT8D2, GOLGA8S, GPR137B,
GUSBP2, H2AC12, H2AC14, H3C12, HARBI1, HCG9, HGF, HLA-F, HMG20A, HMGB2, HMMR, HOMER3, HOXB4, HOXB6, HSP90B2P, IDI2, IGKV3-20, IGLJ3, IL13RA2, IL33, IPO13, ITGA2, KAT2B, KCNS3, KCTD10,
KCTD18, KIAA1210, KIF5A, KIFC3, KLF13, KRCC1, KRI1, KRT6A, KRT6B, KYAT1, LCP1, LINC00467, LINC01356, LOC100127886, LOC100134822, LOC100287896, LOC100509814, LOC388022, LRRC23, LRRC37A2, LRRC37A3, LRRC63, LRRCC1, LYPLAL1, LYSMD4,
MAD2L2, MAPDA, MAPKAP1, MAPKAPK3, MARK2, MBD2, METAP1D, METTL15, MIEF1, MINPP1, MIR26A1, MIR29A, MIR98, MIRLET7A2, MIS18A, MMP1, MORN4, MPP4, MRM1, MST1, MTBP, MYO9B, NAA40, NAGA, NARF,
NBPF6, NDUFB3, NHLRC3, NME5, NOD2, NSUN5P1, NSUN6, NUDT1, NUDT7, NUF2, NXF5, OR13C2, OR14C36, OR2A25, OR2T12, OR3A1, OR5I1, OR7E37P, OTUD1, OVGP1, P3H4, PAN3, PCDHA3, PCDHA4, PCNP,
PDCD1LG2, PFDN2, PHB2, PIP5KL1, PKP2, PLA2G10, PLAU, PLGRKT, PMS2P8, POM121L8P, POP5, POPDC2, PPCS, PRSS3, PSG2, PSMB11, PTCHD3, PTPN22, RABL2A, RAC1, RASSF8, RBM45, RBMX2, REP15, RFX8,
RGPD8, RNU1-3, RNU5E-1, RNU5F-1, ROM1, RPGRIP1L, RPIA, RPSAP52, RTF1, SBSN, SEMA3A, SENP2, SERPINC1, SERPIND1, SH2D1A, SIGLEC9, SLC24A1, SLC25A39, SLC66A2, SMCO4, SMIM14, SMIM8, SMUG1, SNORA23, SNORA51,
SNORA60, SNORD25, SNORD49A, SNORD4A, SNRK, SNRPD2P2, SPAG16, SPATA31A1, SPECC1L, SPIN4, SPRR2G, SPRY4, SRRM1, SUPT20HL2, SYNE4, TADA2A, TAGLN3, TAS2R39, TBC1D10C, TCHP, TEAD2, THYN1, TIE1, TIMELESS, TIMM29,
TMEM107, TMEM156, TMEM71, TNFRSF12A, TNIP2, TPTE2P3, TSPAN31, TSSK1B, TXLNA, TXNDC16, UCN3, UGT2B7, UNC93B1, UPK3BL1, UQCC3, URM1, UTP14A, VNN1, VPS37C, VPS52, WDR35, WDR83OS, YWHAH, ZFP37, ZNF234,
ZNF765

Study: GSE61388
